Gene list: MGS1233 Murine age9to12wk heart oral dose fatty acid tridocosahexaenoin PPARalphaKO v WT GSE30495
Species: Mus musculus
Database: Enrichr library SysMyo Muscle Gene Sets
Study: GSE30495
Set type: genes differentially expressed in disease samples or models against controls
Resource: http://sys-myo.rhcloud.com/

Up-regulated or higher (145):
- Abat (4-aminobutyrate aminotransferase)
- Abcc8 (ATP-binding cassette, sub-family C member 8)
- Acsl6 (acyl-CoA synthetase long-chain family member 6)
- Adar (adenosine deaminase, RNA-specific)
- Adcy5 (adenylate cyclase 5)
- Ahnak2 (AHNAK nucleoprotein 2)
- Aldh1b1 (aldehyde dehydrogenase 1 family, member B1)
- Aldh1l1 (aldehyde dehydrogenase 1 family, member L1)
- Aldob (aldolase B, fructose-bisphosphate)
- Aqp7 (aquaporin 7)
- Armcx4 (armadillo repeat containing, X-linked 4)
- Atp11a (ATPase, class VI, type 11A)
- Atp6v0e2 (ATPase, H+ transporting, lysosomal V0 subunit E2)
- B2m (beta-2 microglobulin)
- BC022687
- Bckdhb (branched chain ketoacid dehydrogenase E1, beta polypeptide)
- Bdh1 (3-hydroxybutyrate dehydrogenase, type 1)
- Bex1 (brain expressed X-linked 1)
- Bex3 (brain expressed X-linked 3)
- Bst2 (bone marrow stromal cell antigen 2)
- Btnl9 (butyrophilin-like 9)
- C1qb (complement component 1, q subcomponent, beta polypeptide)
- C1qc (complement component 1, q subcomponent, C chain)
- Cabcoco1 (ciliary associated calcium binding coiled-coil 1)
- Cadm4 (cell adhesion molecule 4)
- Casq1 (calsequestrin 1)
- Ccl11 (C-C motif chemokine ligand 11)
- Ccnd2 (cyclin D2)
- Cd207 (CD207 antigen)
- Cdk5rap3 (CDK5 regulatory subunit associated protein 3)
- Chmp6 (charged multivesicular body protein 6)
- Clip4 (CAP-GLY domain containing linker protein family, member 4)
- Cln6 (ceroid-lipofuscinosis, neuronal 6)
- Comt (catechol-O-methyltransferase)
- Cp (ceruloplasmin)
- Creb3 (cAMP responsive element binding protein 3)
- Ddah1 (dimethylarginine dimethylaminohydrolase 1)
- Dgcr6 (DiGeorge syndrome critical region gene 6)
- Dmxl2 (Dmx-like 2)
- Epn3 (epsin 3)
- F11r (F11 receptor)
- Faap20 (Fanconi anemia core complex associated protein 20)
- Fabp4 (fatty acid binding protein 4, adipocyte)
- Fblim1 (filamin binding LIM protein 1)
- Fgf7 (fibroblast growth factor 7)
- Fgl2 (fibrinogen-like protein 2)
- Fndc5 (fibronectin type III domain containing 5)
- Gba2 (glucosidase beta 2)
- Gm15743 (predicted gene 15743)
- Gm9899 (predicted gene 9899)
- Gnai1 (G protein subunit alpha i1)
- Gnb3 (guanine nucleotide binding protein (G protein), beta 3)
- Golga2 (golgin A2)
- Gpr160 (G protein-coupled receptor 160)
- Gpx1 (glutathione peroxidase 1)
- Gsg1l (GSG1-like)
- Gsta4 (glutathione S-transferase, alpha 4)
- H2-D1 (histocompatibility 2, D region locus 1)
- H2-K1 (histocompatibility 2, K1, K region)
- H2-Q6 (histocompatibility 2, Q region locus 6)
- H2bc21 (H2B clustered histone 21)
- H4c9 (H4 clustered histone 9)
- Hcn1 (hyperpolarization activated cyclic nucleotide gated potassium channel 1)
- Hfe (homeostatic iron regulator)
- Hk1 (hexokinase 1)
- Ifi202b (interferon activated gene 202B)
- Ifi27l2a (interferon, alpha-inducible protein 27 like 2A)
- Ifit1 (interferon-induced protein with tetratricopeptide repeats 1)
- Ifit2 (interferon-induced protein with tetratricopeptide repeats 2)
- Irf7 (interferon regulatory factor 7)
- Irgm1 (immunity-related GTPase family M member 1)
- Irgm2 (immunity-related GTPase family M member 2)
- Kank2 (KN motif and ankyrin repeat domains 2)
- Kcnq1 (potassium voltage-gated channel, subfamily Q, member 1)
- Kdr (kinase insert domain protein receptor)
- Kifc3 (kinesin family member C3)
- Kyat3 (kynurenine aminotransferase 3)
- Lad1 (ladinin)
- Limk2 (LIM domain kinase 2)
- Lpar6 (lysophosphatidic acid receptor 6)
- Lratd2 (LRAT domain containing 2)
- Lrrc4b (leucine rich repeat containing 4B)
- Lzts1 (leucine zipper, putative tumor suppressor 1)
- Marveld2 (MARVEL (membrane-associating) domain containing 2)
- Mdga1 (MAM domain containing glycosylphosphatidylinositol anchor 1)
- Mrc1 (mannose receptor, C type 1)
- Mtr (5-methyltetrahydrofolate-homocysteine methyltransferase)
- Mybpc2 (myosin binding protein C, fast-type)
- Nab2 (Ngfi-A binding protein 2)
- Ndrg4 (N-myc downstream regulated gene 4)
- Npr2 (natriuretic peptide receptor 2)
- Nrbp2 (nuclear receptor binding protein 2)
- Nudt22 (nudix hydrolase 22)
- Oasl2 (2'-5' oligoadenylate synthetase-like 2)
- Parp10 (poly (ADP-ribose) polymerase family, member 10)
- Parp12 (poly (ADP-ribose) polymerase family, member 12)
- Pbx3 (pre B cell leukemia homeobox 3)
- Pcx (pyruvate carboxylase)
- Plagl1 (pleiomorphic adenoma gene-like 1)
- Pnck (pregnancy upregulated non-ubiquitously expressed CaM kinase)
- Prag1 (PEAK1 related kinase activating pseudokinase 1)
- Prkab1 (protein kinase, AMP-activated, beta 1 non-catalytic subunit)
- Prkar1a (protein kinase, cAMP dependent regulatory, type I, alpha)
- Prlr (prolactin receptor)
- Prodh (proline dehydrogenase)
- Prps2 (phosphoribosyl pyrophosphate synthetase 2)
- Rbm19 (RNA binding motif protein 19)
- Rbpms2 (RNA binding protein with multiple splicing 2)
- Rgs12 (regulator of G-protein signaling 12)
- Rnf38 (ring finger protein 38)
- Rsad2 (radical S-adenosyl methionine domain containing 2)
- Scx (scleraxis scleraxis bHLH transcription factor)
- Serpina3g (serine (or cysteine) peptidase inhibitor, clade A, member 3G)
- Slc16a7 (solute carrier family 16 (monocarboxylic acid transporters), member 7)
- Slc25a29 (solute carrier family 25 (mitochondrial carrier, palmitoylcarnitine transporter), member 29)
- Slc2a4 (solute carrier family 2 (facilitated glucose transporter), member 4)
- Slc38a1 (solute carrier family 38, member 1)
- Slc6a8 (solute carrier family 6 (neurotransmitter transporter, creatine), member 8)
- Slc7a1 (solute carrier family 7 (cationic amino acid transporter, y+ system), member 1)
- Slco2b1 (solute carrier organic anion transporter family, member 2b1)
- Smim3 (small integral membrane protein 3)
- Smpd1 (sphingomyelin phosphodiesterase 1, acid lysosomal)
- Snrpn (small nuclear ribonucleoprotein N)
- Sorl1 (sortilin-related receptor, LDLR class A repeats-containing)
- Spc24 (SPC24, NDC80 kinetochore complex component, homolog (S. cerevisiae))
- St3gal4 (ST3 beta-galactoside alpha-2,3-sialyltransferase 4)
- St3gal5 (ST3 beta-galactoside alpha-2,3-sialyltransferase 5)
- Taf9b (TATA-box binding protein associated factor 9B)
- Tceal8 (transcription elongation factor A (SII)-like 8)
- Tceal9 (transcription elongation factor A like 9)
- Ten1 (TEN1 telomerase capping complex subunit)
- Tmem108 (transmembrane protein 108)
- Tmem35a (transmembrane protein 35A)
- Tmprss13 (transmembrane protease, serine 13)
- Tnnt1 (troponin T1, skeletal, slow)
- Tpi1 (triosephosphate isomerase 1)
- Trnp1 (TMF1-regulated nuclear protein 1)
- Ttll1 (tubulin tyrosine ligase-like 1)
- Ung (uracil DNA glycosylase)
- Usp18 (ubiquitin specific peptidase 18)
- Vsig4 (V-set and immunoglobulin domain containing 4)
- Wfs1 (wolframin ER transmembrane glycoprotein)
- Zc3hav1 (zinc finger CCCH type, antiviral 1)
- Zfp30 (zinc finger protein 30)
- Zfp764 (zinc finger protein 764)
